# CDC45

Organism: Homo sapiens
Source: CM4AI KOLF21J CRISPRi Gene Perturbation Atlas, Harmonizome

Up-regulated genes (351):
ABCB1, ABCB11, ABCD4, ABRAXAS1, ABTB1, ACAA1, ACCS, ACER2, ACP3, ADAMTS14, ADCK5, ADGRD1, ADGRD2, ADRA2B, AKR7A3, ALDH1L1, ALDH4A1, ALDOC, ALG13, ALS2CL, AMBP, ANAPC2, ANKLE1, ANKRD34B, ANKRD35,
ANKRD49, ANKRD63, AOC3, AP1B1, APOM, ARL4A, ARMC9, ATOH1, ATP12A, ATP2A1, ATP2B4, ATP8B4, AVPI1, B3GALT2, B3GNT9, BAK1, BDKRB2, BEGAIN, BMP8A, BTLA, C19orf38, C1orf141, C1R, C4orf50, C5orf58,
C5orf63, CACNG5, CADM3, CAMSAP1, CAPN10, CARD8, CBFB, CBLN1, CCDC106, CCDC159, CCDC163, CCDC85A, CCDC92, CD247, CDAN1, CDC6, CDHR3, CEP152, CEP78, CGB7, CHD6, CHN2, CHP2, CHRNA4, CLASP1,
CLEC2D, CLVS1, CMKLR2, CNDP1, CNTRL, COL21A1, COL8A1, CORIN, CRHR2, CRYGS, CSRNP3, CYB561D1, CYP2C18, CYP7B1, DHX37, DUSP28, DYRK2, EED, EFCAB9, EFNB1, EGFR, EID2B, EIF6, ELFN1, EMCN,
ENGASE, ENO4, EPCAM, EPDR1, EPX, ERAP2, EVA1A, EYA1, FAM110D, FAM43A, FAM50B, FAM53C, FAT2, FBP2, FBRS, FBXW11, FCRLB, FLRT1, FLRT2, FNBP1L, FRMD4A, FXYD7, GARIN5A, GCNT7, GEM,
GGH, GIPR, GJC1, GLB1L, GLIPR1L1, GLIPR2, GPHA2, GPR61, GPR87, GUCA1A, H2AC4, H2BC11, H2BC18, HAVCR2, HBA2, HEATR4, HEATR5B, HERPUD1, HEXIM1, HJV, HMGCS2, HPSE, HPSE2, HS1BP3, HTR2B,
HUS1B, HYAL1, ICAM1, IFI16, IFT46, IL1A, IL4I1, INHA, INSYN2B, IP6K2, IQSEC3, IRAK1, IRF7, JHY, KCNA3, KCNB1, KCNJ10, KCNJ11, KCNJ5, KCNJ6, KCNK2, KCTD16, KLHL5, KLK3, KMT5A,
KREMEN2, KRTDAP, LANCL3, LCN15, LDOC1, LHX1, LOC102723564, LOC730098, LRP2BP, LRPPRC, LTC4S, LURAP1, LYG2, MAP1A, MAP1LC3A, MARCO, MEOX2, MLIP, MN1, MOGAT1, MOK, MPPED2, MRAS, MRE11, MROH6,
MROH8, MTARC2, MXI1, MYD88, MYO1H, NBPF10, NCDN, NECAB2, NECAB3, NFX1, NGF, NICN1, NKAIN2, NRXN1, NSUN4, NUAK2, NUTM1, NXNL2, OPLAH, OPRL1, OPRM1, OR2H2, OR56A1, OR56B1, P2RX2,
P3H2, PARD3B, PARP10, PCDHA12, PCDHB14, PGAP1, PHKB, PHOX2A, PHYHIP, PIH1D1, PIWIL4, PLCH1, PLCXD3, PLEC, PLK5, PODXL2, POF1B, POLE2, POLR3A, PON1, PRIM2, PRSS51, PSPN, PTGER2, PTGES3L,
PURB, PVRIG, RARB, RASGRF1, RCN3, REC114, REEP4, REM2, RETSAT, RHOQ, RND1, RO60, RTL5, RYR1, SBSPON, SCG2, SCN2A, SERP1, SERPINA5, SERPINB8, SERTM2, SGMS2, SHF, SHROOM1, SIAH3,
SIRAL1, SIRT2, SKIDA1, SLC10A4, SLC16A6, SLC22A25, SLC2A1, SLC35D2, SLC49A3, SLC6A7, SLC7A8, SLC8A3, SLIT1, SMIM10L2A, SMIM13, SMIM18, SNTN, SOWAHD, SPDYE10, SPMIP9, SRBD1, SRL, ST8SIA2, STK11IP, STKLD1,
STN1, STRA6, SYTL4, TADA2A, TANGO6, TAPBPL, TASOR2, TDG, TEKT2, THBS2, TICAM1, TMEM100, TMEM121B, TMEM167B, TMEM269, TMEM33, TNFSF4, TNKS, TNNT2, TOMM40L, TONSL, TRAF3IP3, TRAPPC9, TRIM73, TRPV4,
TSC22D2, TSPEAR, TTC33, TTC6, TXLNB, UEVLD, UMAD1, USP6, VCX3B, WDR72, WRAP53, XKR7, ZC3H10, ZCCHC8, ZNF135, ZNF17, ZNF233, ZNF358, ZNF365, ZNF385D, ZNF449, ZNF527, ZNF599, ZNF664, ZNF717,
ZNF891
